Set: BC-19-GQ25_10uM
Species: Homo sapiens
Database: Harmonizome dataset NIBR DRUG-seq U2OS MoA Box Gene Expression Profiles
Description: Dose=10uM, Aripiprazole, Dopamine D2 Receptor Partial Agonists;ADRA1B gene inhibitor;HTR2A gene inhibitor;5-HT1A Receptor Partial Agonists targeting ADRA1B, DRD2, HTR1A, HTR2A, SRC (Novartis, 60795)
Link: https://pubchem.ncbi.nlm.nih.gov/compound/60795
Set type: drug perturbation
Association: gene-drug perturbation associations by differential expression of gene following drug perturbation
Measurement: gene expression by RNA-seq

Increased expression (68):
TMSB10, DDIT4, RPL37, FAU, RPS18, S100A9, FDPS, RPL31, RPL38, RPL13A, RPL28, UBC, FDFT1, RNF181, RPS27, SCD, SH3D19, MZT2A, MYL2, RPLP2, RPSA, LGALS1, RPS19, RPS3, S100A6,
MRPL13, LOC112694756, RPS29, C19orf33, MZT2B, RACK1, RPL18A, RPL15, S100A2, FTL, PSMB3, RPS21, RPS5, RPL35A, CA9, LRRC75A, DPM3, UQCR11, DHCR7, ALDOC, BLVRB, ERG28, C1QL1, RPL18, PSME2,
SNRPD2, MVD, HCFC1R1, EEF1D, PHGDH, FADS2, LDHA, NDUFS8, RPS15, RPP21, RPL35, ECI1, PRDX5, RPL37A, ALKBH7, EIF3K, RPS9, NDUFB11

Decreased expression (29):
- MYDGF (myeloid derived growth factor)
- PPM1G (protein phosphatase, Mg2+/Mn2+ dependent 1G)
- MCM3 (minichromosome maintenance complex component 3)
- POTEF (POTE ankyrin domain family member F)
- MYL6 (myosin light chain 6)
- HNRNPD (heterogeneous nuclear ribonucleoprotein D)
- ESYT1 (extended synaptotagmin 1)
- UBAP2 (ubiquitin associated protein 2)
- RNPS1 (RNA binding protein with serine rich domain 1)
- VPS72 (vacuolar protein sorting 72 homolog)
- DNAJC11 (DnaJ heat shock protein family (Hsp40) member C11)
- RAB5C (RAB5C, member RAS oncogene family)
- NFKBIA (NFKB inhibitor alpha)
- SF3A1 (splicing factor 3a subunit 1)
- MAGEA3 (MAGE family member A3)
- FBXW7 (F-box and WD repeat domain containing 7)
- CMTM3 (CKLF like MARVEL transmembrane domain containing 3)
- PRPF19 (pre-mRNA processing factor 19)
- ZNF740 (zinc finger protein 740)
- APMAP (adipocyte plasma membrane associated protein)
- CALB2 (calbindin 2)
- TLN1 (talin 1)
- ATP6V0C (ATPase H+ transporting V0 subunit c)
- TAGLN (transgelin)
- RPN1 (ribophorin I)
- DNAJC5 (DnaJ heat shock protein family (Hsp40) member C5)
- SPG21 (SPG21 abhydrolase domain containing, maspardin)
- HNRNPA2B1 (heterogeneous nuclear ribonucleoprotein A2/B1)
- RRM2 (ribonucleotide reductase regulatory subunit M2)
